Organism: Homo sapiens
Source: Enrichr library Drug Perturbations from GEO
Set type: genes differentially expressed after treatment with a drug or compound
Resource: http://www.ncbi.nlm.nih.gov/geo/

Up-regulated or higher (400):
MIF, FHL1, ERGIC1, UQCRBP1, PDHA1, ADGRL2, HEBP2, PHF23, ADAMTS1, FN3KRP, CDCA3, BTN3A3, ACAD10, DENND10, MAN2B2, NMI, SMYD3, FBXL7, RPS27A, NADK2, TRIR, PDIA3P1, RPLP1, MRPL1, SAR1A,
MLF1, IRAK1, BRINP3, GPX8, POLR2J3, PPM1D, PEG10, PPIA, LAMB1, TBC1D9B, TMED2, FKBP3, MTMR4, ITPK1-AS1, SERPINF1, TSPAN12, ITGAE, SNRNP35, RPL7, RPL31, SLC46A2, COX20, LOC100128993, PSAP, ZBTB44,
RSRP1, COQ8A, NMD3, LOC729603, NSMF, TMEM120A, SMIM7, PSMA3, PINK1, SEPHS2, DECR1, B2M, RBIS, PTPN11, FAM133A, NEO1, SACM1L, SNAPIN, RPS3A, SPATS2, OXSM, NANS, GCN1, HTR2A, PPP4R3B,
HDAC2, HADHB, NQO2, BACE2, ANAPC15, TACC3, C6orf136, TMEM263, HLA-G, KDM3A, SUCLG2, PRRC1, MFAP1, DEDD2, RBM25, HNRNPA1P33, RPLP2, IL18, SKIC3, AK6, FOXF1, CBX1, CENPW, MTR, MRPL16,
FCHO2, ZNF503, TUBB2A, RPS19, RSBN1L, PRTFDC1, SAP30L, LAPTM4A, TRMT10C, PXDN, VIM, KLHDC2, RNF150, ECM1, TXNL1, UQCRC2, ABCB6, RDH11, FOXO4, COX6C, USO1, POLR3GL, SIK3, NT5E, PHPT1,
ORC3, DNAJC7, GLOD4, NUDCD2, RPS28, MRPL13, SLC25A44, TEX30, RHOA, TOPBP1, PEBP1, HOXD12, THUMPD1, PSME2, CMPK1, RABGAP1L, HSPB8, GOLM1, DBP, ARMC1, TMT1A, NACA4P, NCAPG, GOLT1B, MCTS1,
SKA3, UBE4B, MYO1B, PCED1A, HS2ST1, DEMA1, ANKMY2, LOC101929239, RPL13AP20, BLOC1S1, FXYD6, SOX4, RPL13A, LPCAT3, ERGIC2, ME1, COPRS, SHOC2, GGCT, RNA28S5, PRRX2, HNRNPLL, BLVRA, PLIN3, SMARCE1,
ALCAM, ANXA2P1, PANX2, SLC2A12, SDC2, OSBPL11, PSMD14, TBL1XR1, SLITRK3, GOLGB1, BLMH, SNW1, CLIC2, PSMC5, AUP1, ZBED5, FLNC, UBE3B, NUP107, CNIH4, HEBP1, HSPB1, SRSF11, CCDC9B, PRSS35,
SNF8, TSLIG3A, NPNT, GPKOW, KPNA2, DIPK2A, ESYT1, RPS18, TMEM47, TMEM106B, FRG1, CENPU, HSDL2, PTMA, TRMT112, NGLY1, SOD1, ACO2, DLD, IGFBP3, ZNF559, CPE, RPS20, LDHB, LAMB2,
TNIP1, ATP6AP2, EHD2, EIF3A, HNRNPA1P10, TCP1, CYREN, CSRP2, RBM34, SAT2, UBE4A, YIF1B, DCAF12, COX14, SUMO2, TP53INP1, IQGAP1, SRSF1, FANCI, STOX1, MTDH, PPP1R16A, CFDP1, PLAAT1, IFT74,
RBBP7, RN7SL1, MRPL50, CHPT1, RNF167, STRAP, ID2, CUL1, KLHDC3, QSOX1, COX7A1, PTTG3P, RHOC, UAP1, CYP1B1, CYP51A1, PIGM, PDGFRB, NUPR1, LAP3, IMMT, ARHGEF3, BCHE, PIR, NDUFA10,
GFUS, SERINC1, ASPM, PARN, HMGB2, GDI2, TOMM5, FABP3, SEPTIN7, RPN2, RUNDC3B, PJA2, EXOSC8, SMARCA5, ACSL1, NDUFB10, ITGB3BP, RUMY4, NAP1L3, ETNPPL, XPNPEP3, PRSS23, MRPL15, HBP1, SET,
SEC11C, AKR1C3, DHRS7, DDAH2, RPL23A, ARHGAP21, RPL23, YWHAG, CIRSR, FUNDC1, CDC7, RAD54L, ADI1, ZNF248, YES1, PYGL, NDRG1, MTURN, TAF7, RPL7A, MIMS2, CAND1, BET1, PCMTD1, NOP58,
SDHD, PARP10, SARS1, SLITRK5, ISOC2, MDC1, PSRC1, ACAA2, MRPL38, POLR2K, FTH1P3, CDH10, XRCC5, RPL37A, UBA6, GAGE8, MKX, H1-2, HAT1, CABCOCO1, TIMM8B, RPL14, CCNB1, KLHL24, YBX1,
MSTO1, BRAT1, LRP10, CHP1, WSB2, UBL5, A2M, IDI1, EIF1B, PHB2, TXNIP, ZFR, DCTN4, EPHX2, DNTTIP1, ARL6IP5, TMEM106C, BLVRB, HMGN2, JPT1, FH, AMY1C, DEPP1, LAMTOR4, TMEM26,
MRPL19, DBNDD1, H2AJ, TMED1, KXD1, CHCHD3, PFDN5, HMMR, CDKN3, SMCO4, NXT2, PRADC1, TMEM14B, PPP1R12A, INTS8, RPL35, GON7, DDOST, TMEM117, POLR2B, ZBTB38, MTIF3, RTRAF, DDX50, STX8

Down-regulated or lower (200):
ACKR3, ACTN1, ADM, ADORA2B, ADRA2A, AGO2, AGPAT5, ALKBH2, AMD1, ARPC5L, ATG101, ATP6V0A2, BHLHE40, BRSK1, C1orf52, C8orf76, CCDC59, CCDC86, CCL2, CCN1, CCN2, CCND3, CHD7, CHIC2, CHODL,
CITED4, CLEC1A, CLMP, CLUH, CRACDL, CSRNP1, CXCL10, DCUN1D3, DDX21, DHX33, DOP1B, DRAM1, DUSP5, DUSP6, E2F5, EGR1, EGR2, ENDOD1, ETS2, ETV5, EXT1, FAM163A, FHL2, FHOD1, FJX1,
FLNB, FOS, FOXC1, FRMD6, FZD9, GADD45A, GDAP2, GDF15, GFOD1, GFPT2, GLI2, GPR20, GPR3, GPR88, HES1, HIC1, HOXB2, HPDL, IBA57, ICAM3, IER3, IGDCC3, IL1RAPL1, IL7R, JUNB,
KBTBD11, KRR1, LCMT2, LINC01096, LOC283070, LSM8, LYSMD2, MANF, MAT2A, MIDN, MIEF1, MRTO4, MSANTD4, MT2A, MTAP, MTF1, NAV1, NCKAP5L, NDFIP2, NEK6, NGF, NIP7, NKIRAS1, NKX3-2, NPAS2,
NXT1, OSR1, OTULIN, P3H2, PBX3, PDSS1, PFKFB3, PHACTR2, PHLDA1, PHLDB1, PID1, PLAT, PLAU, POGK, POU4F1, PPAN, PPM1F, PPP1R15A, PPP1R3F, PRAG1, PTCH1, PTGS2, PUM3, PURB, RAB11A,
RELB, RGL1, RGS4, RND3, RNF115, RNF24, RPF2, RPP40, RPRM, RRS1, RXYLT1, RYBP, SAMD5, SERTAD1, SFT2D1, SFXN1, SH2B3, SIPA1L2, SIX4, SLC14A1, SLC20A1, SLC31A1, SLC35F2, SLC35G1, SLC7A5,
SMIM3, SMR3B, SMYD4, SOCS1, SOWAHC, SOX21, SOX9, SPRED1, SPRED2, SPRY1, SPRY4, SSH1, ST3GAL1, ST3GAL5, ST8SIA5, TCF21, TENT5C, TEX2, THBS1, TIAM2, TIMM10, TIMM22, TIMP3, TM4SF1, TMEM181,
TMEM204, TNFRSF21, TP53RK, TRIB1, TRIB2, TRIL, TRIM44, TRIM8, TSHZ1, TSKU, UBASH3B, UBE2Q1, UBTD1, VASH1, VASN, VEGFC, WDR36, WNT5A, WWC1, WWC3, XCL1, YIPF6, YRDC, ZFP36, ZNF239

Gene list: imatinib DB00619 human GSE22433 sample 2526
Study: GSE22433
